Gene list: BRD-A72703248_SKF 96365 hydrochloride_PC3_24.0_h_10.0_um
Species: Homo sapiens
Database: Harmonizome dataset LINCS L1000 CMAP Signatures of Differentially Expressed Genes for Small Molecules
Set type: small molecule perturbation
Association: gene-small molecule associations by differential expression of gene following small molecule perturbation
Measurement: gene expression by L1000 assay

Increased expression (51):
1060P11.3, ACKR3, CD55, CEBPZ, CXCL2, CXCL3, CYB5R2, DSG3, DUSP1, EPAS1, F13A1, FABP4, FGFR3, GSTA1, H1-2, H2AC6, H2BC12, H2BC12L, H2BC5, H2BC8, H2BC9, H3C10, IFI27, IGHM, IGL,
IL13RA2, IL1B, JCHAIN, KRT14, KRT81, LIMCH1, MMP1, MMP10, MMP12, MMP3, NDNF, NNMT, PDGFD, PLXNA1, PODXL, RGCC, RTN1, SHB, SLC2A1, SLC7A7, SNAI2, SRGN, SUPV3L1, TCF4, TFAP2A,
ZFP36L2

Decreased expression (30):
- AKAP12 (A-kinase anchoring protein 12)
- ITM2A (integral membrane protein 2A)
- IGF1 (insulin like growth factor 1)
- UCHL1 (ubiquitin C-terminal hydrolase L1)
- LRIG1 (leucine rich repeats and immunoglobulin like domains 1)
- TOP2A (DNA topoisomerase II alpha)
- ZMAT3 (zinc finger matrin-type 3)
- LTBP3 (latent transforming growth factor beta binding protein 3)
- HAL (histidine ammonia-lyase)
- TNC (tenascin C)
- CYP2E1 (cytochrome P450 family 2 subfamily E member 1)
- ZWINT (ZW10 interacting kinetochore protein)
- PRKCB (protein kinase C beta)
- HIPK1 (homeodomain interacting protein kinase 1)
- UBE2C (ubiquitin conjugating enzyme E2 C)
- UBE2A (ubiquitin conjugating enzyme E2 A)
- MLLT11 (MLLT11 transcription factor 7 cofactor)
- HMGA2 (high mobility group AT-hook 2)
- CDC42 (cell division cycle 42)
- DHRS2 (dehydrogenase/reductase 2)
- SRSF6 (serine and arginine rich splicing factor 6)
- RFC5 (replication factor C subunit 5)
- ADD3 (adducin 3)
- CDK1 (cyclin dependent kinase 1)
- MAGED1 (MAGE family member D1)
- GAS7 (growth arrest specific 7)
- SCG5 (secretogranin V)
- PCLAF (PCNA clamp associated factor)
- TYMS (thymidylate synthetase)
- DBI (diazepam binding inhibitor, acyl-CoA binding protein)
